# Cell-essential genes in A-375

Organism: Homo sapiens
Source: BioGRID ORCS
Library: GECKO v2 (CRISPRn, knockout, Cas9)
Format: Pool, negative selection
Genes scored: 2863
Analysis: STARS
Hit criterion: Score.2 (FDR) < 0.1
Study: Doench JG (2016), PMID 26780180

Negative selection screen with the GECKOv2 library screened in the lentiGuide vector (A-375 cells; STARS analysis at FDR < 10%).

Hits (524):
AGAP5, PLK1, WASHC1, GAPDH, RPS15A, AGAP4, AGAP9, AGAP7P, POLR2J3, AASDHPPT, SPDYE5, KPNB1, MIR6859-1, MIR6859-3, SPDYE2B, RFC5, RPL3, POLR2J, FOXD4L4, SPDYE2, EIF2B5, SF1, NBPF15, MIR1233-1, MIR1233-2,
PPIAL4F, GOLGA6L9, DCAF13, GOLGA6L1, GOLGA6L22, NDC1, PES1, MIR6859-2, RPL15, NOP16, CCT4, UBE2I, USO1, NUTF2, RPL13A, LSM7, RPL31, PPAN, STIP1, RPS18, CHMP2A, H3C14, H3C15, MRPL36, PPAN-P2RY11,
RPL34, MIR5689, RPL9, CDC23, MRPL57, POLR3A, POLR2J2, CAD, UFD1, NPIPA5, NPIPB3, RSL24D1, NOL6, RPS5, LSM11, MIR548AP, NBPF1, AGAP6, IPO9, ZNG1F, EIF2S3, HSPE1, UBE2M, DHX15, GOLGA6L6,
EIF2B4, RPL17, RPL17-C18orf32, CCT8, NIP7, POTEM, POTEH, MIR1304, RPS10-NUDT3, SPDYE6, GOLGA6L4, GOLGA6L10, NUTM2A, NLE1, OR4F3, OR4F16, OR4F21, CHEK1, PSMA6, RANGAP1, NOMO1, NOMO2, FOXD4L6, IMP4, RRAGA,
RPL23, POM121, NPIPB5, BAGE, TPI1, LONP1, ZNG1C, FABP5, PPIAL4C, PPIAL4A, MIR1299, MIR4512, VPS28, RPP38, UBE2D3, MIR3180-5, TP53TG3C, TP53TG3, TP53TG3B, GINS3, PPIAL4D, PPIAL4G, MIR4454, POTEF, MRPL13,
RPLP0, PRAMEF13, RPL32, RPS24, ELP3, POLR2C, RUVBL1, DTYMK, TCEANC, PTPN23, RPS19, PRPF19, UBR4, MIR5692A1, MIR5692A2, MYC, PIGW, GPHRA, UBE2Q2P16, SFPQ, MBD3L4, RPL7A, PPP4C, PPP4R2, TRMT112,
NPIPA1, NPIPA3, NPIPA2, TUBG1, MRPL3, CT45A1, CT45A3, CT45A2, CT45A6, XRN1, RPS27, POTEI, RPS4X, DDX55, ELAVL1, H4C15, H4C14, RACK1, TBC1D3F, RPL27, RPS28, USP39, COPE, CXXC1, KTI12,
EIF1AX, PPIAL4E, ACO2, NOTCH2NLA, UROD, NOP56, NSMCE1, PSMC3, RPS14, UPF1, NBPF11, H2AC18, H2AC19, RPL38, POLR1C, RPL37, SOD2, PSMB7, SLC7A6OS, RPL5, BCL2L2-PABPN1, PABPN1, WDR43, RPS15, PHB2,
TRAPPC8, DCTN5, SRSF7, SMC2, GLUD1, AP2S1, UQCRC1, PSMD2, POLG, DDX21, TRIM49, TRIM49C, TRIM49B, TOP2A, RPL11, GOLGA6A, POTEB2, LOC339010, POTEB, FNTB, MIR1184-2, MIR1184-1, EIF6, GINS4, ANAPC4,
GOLGA6B, GOLGA6D, GOLGA6C, MIR3180-4, RPS20, PTPA, RPF2, ATP6V1B2, DDX42, PPRC1, POLR1B, BOLA2B, BOLA2, MIR3159, WDHD1, RPL30, CDK11B, TRA2B, CDC20, ENO1, ST20, RPS10, EFL1, ECD, GOLGA8O,
BUB3, ZNG1A, TARS2, AIP, CDIN1, POTEG, EXOC7, MIR3135B, COG1, SNRPG, PUF60, RPS7, SRGAP2C, SRGAP2B, NDUFB10, CTCF, NOM1, BCAS2, ATP6AP1, ZNG1B, TEDC2, HSPA9, NUP88, HEATR1, MRPS25,
ALDOA, POLR2D, METTL1, DDX27, MCM3AP, IGSF3, CPSF4, RPL6, PTPMT1, SRRM2, SKA1, VPS72, MIR7975, MIR4430, WARS1, DMAP1, SF3B1, GNL2, COPS3, TUBB, RNMT, GTF2H3, TRAPPC1, CWC15, RAD51,
SMC6, CIAO2B, POLR1E, NUS1, S100A11, SPRR2B, SPRR2D, SPRR2A, POLR3K, NFS1, SNRPA1, MRPL18, MIR548I1, RTCB, IFNA13, IFNA1, RPUSD4, RPS3, EXOSC10, GNB1L, NOMO3, PRPF40A, PKMYT1, TUBGCP4, EIF3B,
FOXD4L3, DDX23, MRPL47, CDC45, KIF2A, TEDC1, MED20, MED8, XPO5, WDR82, UBL5, TAMM41, MIR6770-1, MIR6770-2, PPP1R35, MRPS28, IPO11, RNF113A, MIR7851, GPHRB, POLR1H, IDH3A, PDCD2, LARS1, 693151,
100302273, HIKESHI, MAPK1, EIF3D, PSMD7, RPS16, SPCS3, MIR619, BIRC5, RPS21, SNRNP27, EIF4A3, RAN, NOP2, ASH2L, TUBGCP3, MIR5692C2, TRIR, FNBP4, EBNA1BP2, RPL28, TSC2, MTHFD1, HAUS3, PSMC1,
SUMO2, NSUN4, DBR1, HNRNPU, RMP24, HMGCS1, SSRP1, MMGT1, CCT6A, RPL39, REXO1L1P, PRPF6, ATP5F1B, CENPL, GTF2H2, GTF2H2C, SBNO1, ZNF813, MIR8078, PRIM2, NPLOC4, HTATSF1, DDX56, H3C13, RBX1,
MRPL21, TUBB8, PRPF3, LINC03124, PMF1-BGLAP, REV3L, HSD17B10, CEP97, RGPD6, MRPS21, HMGA1, RPL19, NXF1, FAM86B1, TRMT6, PCSK7, SRP72, EEF1B2, BRAT1, MDM2, CHMP6, RPL8, RPS23, CEBPZ, ACSL3,
LSM4, POLR2L, PSMD8, RPL37A, CSNK2B, MRPS18C, DDX6, RPS26, FTSJ3, SNUPN, COX4I1, MTRNR2L8, MTRNR2L1, TAF5, FRG2B, FRG2, GABPA, EIF3C, PSMC4, DNLZ, NDC80, CLEC18A, PRELID1, SRP9, U2AF2,
SMN2, DHFR, ZNF492, ATP5F1A, SPC25, INTS6, WARS2, POLR2I, CDC16, PARS2, EMC6, CRCP, AFG2B, MIR548W, VPS33A, TM7SF2, TUBGCP6, TOMM22, POTEJ, PTCD1, RPL12, PHAX, STX5, TTF1, RAB5IF,
PWP2, 100302165, GPATCH4, CDC7, TICRR, ANKRD20A4P, ANKRD20A2P, ANKRD20A1, ANKRD20A3P, GLRX5, GTF3C5, ZZZ3, PPM1G, COPS2, SDHC, 102465752, KIF18A, RPL36A, FASN, SUPT16H, MBD3L5, TRIM28, FURIN, FIP1L1, MCM7,
PFN1, TUT1, MCM5, RPS3A, EXOSC8, CPSF6, CENPI, NPAT, TUBB4B, ZNF93, EEF1A1, DAP3, CS, PRAMEF6, PRAMEF5, SAP30BP, EIF1AD, ALG2, NGDN, SPDL1, SYTL1, GNL3L, RAB1B, RPAP3

Cells: A-375 (Melanoma Cell Line)
Setup: Timecourse, 3 Weeks
Phenotype: cell proliferation
